Organism: Mus musculus
Source: Enrichr library RNAseq Automatic GEO Signatures Mouse
Set type: genes differentially expressed between conditions of a GEO RNA-seq study

Up-regulated or higher (250):
A930004D18Rik, Accsl, Acp6, Acsbg3, Acsf2, Actn3, Adam23, Adap1, Ak7, Akr1b8, Ankrd34a, Ankrd35, Ankrd44, Hap1, Aplp1, Arhgef3, Arl14epl, Asap3, B4galt6, Bbs2, BC028528, Bcam, Bcar3, Bmp2k, Bmp4,
Cachd1, Cacna1a, Camk1d, Cavin1, Ccl25, Cd84, Cdh4, Cdk6, Ceacam1, Ceacam20, Clmb, Clmp, Clstn3, Cmklr1, Cnnm2, Cobl, Col6a5, Cripto, Crybg2, D16Ertd472e, D1Pas1, Dapp1, Dcbld1, Dennd2c, Dmtn,
Dnmt3a, Dok2, Dpp4, Eed, Egfl6, Ehbp1l1, Ei24, Elobl, Enox1, Epas1, Epop, Esr1, Esyt1, Erf, Etv1, Etv4, Exoc3l, F2rl1, Fblim1, Fcgr2b, Fgf17, Fgf4, Fkbp5, Fmn2, Foxd3,
Foxp1, Foxp4, Fubp3, Fzd5, Gbx2, Gfod1, Gfpt2, Gli2, Glul, Gm11841, GM13225, Gm13230, Gm9726, Gna14, Gpa33, H2-M5, H2-M6-ps, Hal, Hbegf, Hhex, Hmces, Hsd17b11, Id1, Igsf23, Inhbb,
Irag2, Irf2bpl, Isoc2a, Itga5, Itga9, Itpk1, Jade2, Jam2, Kcnq2, Kdm2b, Kdm3a, Kifc3, Kirrel2, Klf5, Kyat3, Lama3, Laptm5, Lix1l, Lmna, Lpar5, Lrrc2, Ltbp4, Fez1, Mageb4, Maml2,
Manba, Mapt, Mcf2, Megf11, Mindy1, Mllt6, Morc1, Mras, Msln, Mtus1, Myadm, Myo1f, Myo1g, Myrf, Ndufb11b, Nectin1, Nfib, Ngfr, Nherf2, Niban2, Nkx6-3, Nlrc4, Nlrp4f, Myc, Arc, Notch4,
Notum, Nr0b1, Nr5a2, Ntn1, Obox6, Olig2, Pakap, Parvb, Pcolce, Pde9a, Pdlim5, Pfkm, Ggt1, Pik3cd, Pipox, Pirt, Pitpnc1, Pknox2, Pld1, Plekhf1, Pmel, Pnp2, Polr3gl, Ppargc1b, Ppm1j,
Prps2, Prr5, Prx, Pura, Pxn, Rab11fip5, Rapgef3, Rapgef4, Rarg, Rex2, Rhobtb1, Ric8b, Rigi, Rinl, Ripply3, Robo4, Cabp1, S1pr2, Sema6c, Sema7a, Septin1, Sesn1, Sfrp1, Sfrp4, Sh3gl2,
Shisa2, Slc1a3, Slc20a1, Slc25a12, Slc25a36, Slc6a1, Slc6a8, Slc9b1, Sox1, Sox7, Sparc, Spata31d1a, Spata31d1b, Spry4, Sptbn4, Steap2, Styxl2, Tdpoz6, Tgm1, Themis, Themis2, Tle4, Tlr5, Tmem39a, Tnfrsf22,
Tns3, Trim26, Trps1, Ttn, Vat1, Vegfc, Vim, Vwa3b, Wdr1, Wsb2, Zc3h12a, Zcchc24, Zfp141, Zfp423, Zfp532, Zfp534, Zfp57, Zfp600, Zfp961, Zfp980, Zfp981, Zfp985, Zic3, Zmat4

Down-regulated or lower (250):
Aif1l Akt1 Aldh3a2 Amfr Anxa8 Ap1m2 Ap3b2 App Arg1 Arhgef16 Arl4c Asb9 Ascl2 Atg16l2 AU015836 B3galt9 Bag3 Bmi1 Bnip3 Btg2 Ca12 Ca4 Capn6 Ccng1 Cd276
Cdc50b Cdcp1 Cdh3 Cdkn1a Cend1 Chrnb1 Cldn6 Cldn7 Clip3 Cln6 Coxfa4l3 Cpped1 Cpsf4l Cpt1c Crispld2 Cuedc1 Cxcl12 Cxcr4 Cyp1a1 Cyp1b1 Dab2 Ddit4 Dhrs7 Dner Dppa3
Dsc2 Dtx4 Eda2r Efemp2 Efnb1 Elavl2 Elf3 Eng Enpp2 Ephx2 Eps8l2 Errfi1 Espn Fabp5 Fam167a Fam171a1 Fam222a Fbxl20 Fermt1 Fgfr2 Fhl1 Fndc3c1 Foxd4 Fxyd6 Gal3st3
Galnt3 Gbp2 Gm3752 Gm9 Gpat3 Gpc1 Gpc3 Gpr137b Gprc5c Gpx3 Grn Gstm1 Gyg1 Hey1 Hmcn2 Hmgb3 Hmgn5 Hs6st2 Dap Id2 Igfbp3 Insyn1 Irf1 Jun Katnal2
Kcnk1 Kctd12b Kctd15 Klf10 Klhl13 Klk7 Krcc1 Krt42 Krt7 Krt8 Lefty1 Lefty2 Lmx1b Lnx1 Lpcat3 Lrrc15 Lrrfip1 Ly6g6e Macroh2a2 Magea9 Mapk13 Mdm2 Met Mex3b Mobp
Mok Moxd1 Mt4 Psap Mvb12b Myb Nck2 Nckap1l Nfkbiz Nipsnap2 Nlgn2 Nmt2 Nova1 Nrk Nsmaf Nxt2 Oasl2 Otud1 Otx2 P2rx4 P4ha1 Palm Parm1 Parp10 Parp12
Parva Pclaf Pdlim4 Pdzk1 Peg12 Pepf Perp Phf13 Phf19 Phlda3 Pim2 Pink1 Pitx2 Pla2g4a Plbd1 Pls3 Ppm1h Prag1 Pramel13 Prdm1 Mbp Prickle1 Prkar2b Prkch Prom1
Prr15l Prss8 Pth1r Pttg1ip Rab25 Ralgds Rap2c Rassf5 Rb1 Rcan1 Rec8 Retreg1 Rffl Rhox6 Rhox9 Rnf157 Rnpepl1 Rps6kl1 Rtn3 Scn1b Sdc4 Selenoi Septin4 Septin8 Serinc5
Serpina3m Serpine2 Sgce Sgip1 Sgpp1 Sh3bgrl Sh3bp1 Sh3bp5 Shb Slc15a2 Slc16a2 Slc16a3 Slc16a9 Slc23a4 Slc25a24 Slc27a3 Slc2a1 Slc38a6 Slc40a1 Slc5a5 Slc7a8 Slc7a9 Spats2l Spire1 Stard10
Stx7 Sypl1 Syt13 Tbc1d8 Tcaf1 Tfap2c Tmem140 Tmem144 Tnnt3 Tox3 Lcp1 Tpm4 Trim47 Trp53inp1 Tspan12 Tubb4a Ube2h Urgcp Wnt7b Zbp1 Zdhhc13 Zdhhc2 Zfp362 Zfp365 Zfp750

Gene list: Differencially Expressed Depending Myc GSE89196 1
Study: GSE89196
